Trametinib (DMSO_NCI-H661
Homo sapiens, Harmonizome dataset Tahoe Therapeutics Tahoe 100M Perturbation Atlas

Trametinib (DMSO perturbation in NCI-H661 cell line (Tahoe Therapeutics)

Set type: drug perturbation
Association: gene-drug perturbation associations by differential expression of gene following drug perturbation
Measurement: gene expression by RNA-seq

Increased expression (100):
PABPC1, IMMP2L, HNRNPU, DST, HSP90AB1, HNRNPA2B1, WSB1, ERBB4, UACA, EEF1A1, ANXA1, COL11A1, PGAP1, PGK1, ZNF292, POLR2B, PHIP, RPS12, ATP5F1B, GPC3, ACSL3, ADAM9, CALR, KMT2C, ADGRV1,
RASAL2, PRKDC, LHFPL6, EEF2, NCKAP1, BMPR2, STAG2, MKI67, MKLN1, DNAJC5, UTRN, PCBP2, NTM, CFL2, ANKRD33B, ENAH, THBS1, MACF1, RREB1, RAD21, RPL5, EEF1G, SFPQ, TRA2A, HSPA9,
TOP2A, AKAP13, RBM33, HNRNPA1, COL3A1, KIF1B, TPM3, CDH10, ZFAND3, YWHAE, MYH9, SMC4, ITGAV, CANX, TRIO, UBR5, FNDC3B, PCDH9, SNRNP200, ANLN, NUCKS1, GPC4, FAT1, ENO1, BAZ1A,
ECT2, CAMTA1, PSMD2, HUWE1, NCOA1, EGLN1, TBC1D12, TSC22D2, RBM20, DDX3X, LRRC4C, PDS5B, DYRK1A, PARD3B, CORO1C, RALGAPA1, PDGFC, STRN3, PUM2, GAB2, HNRNPA3, KDM3A, ATXN2, PSME4, CTNNA2

Decreased expression (100):
RBMS3, ZEB2, TMSB10, HSPA5, RPS16, MEIS2, HSP90AA1, HCN1, ARHGAP15, TMSB4X, SEMA3D, RPLP1, NF1, CDH19, CAMKMT, RAB7A, TAX1BP1, HMGA2, CAPN2, NFIA, ZBTB20, CSMD3, SYT1, EIF1, DUSP6,
DLG1, RAB2A, TET2, DACH1, ARID2, BTBD3, SHROOM3, KIAA1328, CABLES1, SLC38A1, SLC38A2, FUBP3, CYFIP1, RPL38, BBX, CDH6, USP9Y, ITFG1, HMGB1, ARF1, TIPARP, EPHA5, ERC2, MSRB3, RPL34,
LTN1, QTMAN, RARS2, GAPDH, SEMA3A, FBL, HNRNPC, SUPT3H, SORBS2, RPL4, HMGA1, KCNQ5, IRAK1BP1, HBP1, SMARCE1, UBA52, COG5, ETV1, SLC5A3, PCNX4, BANF1, CALM2, MYL12A, SPAG9, GJA1,
RAB3GAP2, NAT10, FBXO17, GOSR2, PPP2R5C, DDX27, AVL9, CXCL8, ZMYM4, ACBD3, MYL12B, RPL28, NDUFS1, RB1, PIBF1, ACTN4, TPST1, LRRN3, GOLGB1, ETNK1, SMARCA4, NPC1, ZNF644, PAIP2, FRMD5
